BRD-K40982265
Homo sapiens, Harmonizome dataset LINCS L1000 CMAP Chemical Perturbation Consensus Signatures

Set type: small molecule perturbation
Association: gene-small molecule associations by differential expression of gene following small molecule perturbation
Measurement: gene expression by L1000 assay

Increased expression (178):
TMEM147-AS1, GLOD4, ACAP1, FAM234B, LY6G5C, CDC7, SFXN1, APOBR, STEAP1B, PHACTR2, NACC2, PDE8B, S100A7, SYTL2, TFEB, SLC9A2, POSTN, SACS, PLA2G3, PUS7L, LOC202181, PIGR, SULT1B1, DENND1B, IGF2BP2,
ASTN1, PTEN, PTPRJ, USP10, HSD3B2, OTUD7B, ITGB1, F12, CD177, HAS2, TCP10L3, RIN3, GDF3, C22orf46P, MCM3AP-AS1, DCAF16, CAB39L, RARB, KDM3B, NSUN6, FOXE1, SEZ6L, GALNT14, RASSF2, KRT24,
EMILIN2, SCN7A, CDC42SE1, DUOX1, ABCA1, ECE1, C9orf40, C1RL, BMPR1B, CNNM1, PSRC1, PARP4, HSPB6, FUBP3, ZNF93, TNRC6B, RNASEL, ALPL, KCTD3, STK39, CBLIF, PLAAT2, ENSA, ACTMAP, GALR1,
UTF1, DNASE1L3, IGFBP4, TIMCC, HMGB1, CACNA2D1, CYP2A13, P2RX6, STEAP4, USP13, MAGEC3, ADGRL1, GEMIN4, KRR1, GFRA2, ITGA8, FYB1, CD1B, UPK2, ATP4B, ASB13, GUCA2A, PTPRCAP, RABEP1, KLRG1,
C11orf71, CACNG2, FGF4, MAGIX, SYNPO, JADE2, TPM4, TUB, F8, RARRES1, CAAP1, APOBEC3B, HLCS, DHX32, UCN, DOCK5, CHST11, AQR, GUCA2B, TARDBP, LSM14A, SPOP, VANGL1, TXN2, CD1E,
CBFB, ENTR1, CA14, CARD9, RANBP1, TGFB2, PURA, FGF14, TAF1B, ADGRF5, MAK16, ADGRE2, DTNA, KRT19, SNU13, APOBEC3A, WIPF1, CRX, EIF3G, VAV1, STEAP3, SIX3, PI15, MRPL35, HHLA2,
ATP4A, PXDN, GLIPR1, NXPE4, VPS35L, PGC, BRD3OS, EMC9, CAMK1G, LINC01278, SBNO1, MGAM, ZNF573, MAP7D3, SAP30L-AS1, AQP8, RAD50, MAP1B, MRPS14, PTPRK, ANGPT1, TDRD1, HTR6, KCNK3, KCNE1,
XAF1, NREP, RPIA

Decreased expression (176):
HSP90B2P, CBR1, ITGB5, STK25, RAE1, STX1A, NDUFA10, ZFP36L2, COPS8, PGR, FMR1, NUP62, SPTBN2, RAD9A, CD200, BLCAP, HSD17B12, ATP6V1B2, FARP2, SPTLC2, LIG1, ZNF419, NHS, ERG28, RAB2A,
RAB17, LAMP5, SLC30A1, STK17A, NDUFA3, NRBF2, PDYN, DDIT4, ZNF212, EI24, MMP14, KLK11, CCNG2, TFAP2A, TPM3, GREB1, ARHGEF5, COL17A1, TSC22D3, JMJD1C, ETS2, SCML2, PASK, ZNF267, C2CD2L,
LMCD1, WNT2, WDR33, TSEN34, BACH1, HBP1, PNP, SEPTIN2, CLEC11A, EIF4E2, EGR3, PLCB1, BCL10, TSG101, CLEC2B, HNRNPDL, FNTA, ASAH1, MMD, MSL3, ATP6AP2, LAMC2, AGFG1, CTAGE9, IP6K2,
VPS4B, RUNDC3A, RGS7, SFRP4, GORASP2, OR2S2, PLXNA2, RPL28, HDLBP, SECISBP2, PLAGL2, ATXN1, KCTD7, STXBP6, ATG4B, TALDO1, GABARAPL1, LRRC42, ST18, PELO, EMD, CEL, ZNF350, TMBIM1, CLDN3,
EZH2, KLHL25, RPL11, ANAPC5, RAMP1, GOLGA7, RFC1, PLXNA3, VPS41, PRKAB1, ELOB, EXOC7, DCUN1D2, IGF1, CDS1, IKBKG, DEPDC1B, IFT25, VKORC1, THAP9-AS1, UBE2V1, SIAH2, CCL20, URGCP, RIPK2,
PPP1R7, CDK17, PRKD2, CSGALNACT2, RNF13, MEF2D, SYF2, RAB40B, OSER1, ZNF222, HPSE, CYTH3, MTMR4, HSPA1A, PRSS21, MCM2, RASSF7, ZSCAN16, F11R, COL14A1, BHLHE40, MON1B, FDFT1, PPP1R16B, ATP6V1B1,
SEC22A, LRRC8E, PCDHGA9, MSMO1, DUSP4, COIL, CARHSP1, SCN3B, LANCL1, BLZF1, FUS, RBM48, SP110, MSX1, ZNF473, TMEM41B, CENPU, TMEM97, RRAGC, COMMD9, PRDX4, AREL1, MYL3, SNRK, SUCO,
KIF17
